Organism: Homo sapiens
Source: CM4AI KOLF21J CRISPRi Gene Perturbation Atlas, Harmonizome

Up-regulated genes (192):
IGSF10, UROC1, PRDM13, SERPINE1, TDRD1, TAS2R19, RSAD2, NOTCH2NLB, VCAM1, CCDC159, CASP4, COXFA4L3, SRGN, CYP2A6, RSL1D1, MYL7, BTC, PTP4A2, ITPR1, SLC6A19, TNFSF15, SLCO2B1, SUN3, PGF, INSM1,
INSC, CIMIP2A, HTR7, NIPAL4, CCR3, NCKAP1L, HIGD2B, ACKR3, CRYBB3, GPRC5A, SSX3, BCL2L15, EPGN, CCDC195, TBX21, TMPRSS4, LAMP5, LRRC24, SEPTIN14, C1orf56, H2BC3, BAG3, RBM24, STAB2, ASB11,
SULT2B1, HOMEZ, ALLC, BRDT, IGF2, ARLN, MPP4, MTTP, SMLR1, ITGA8, TCF25, DES, NUFIP2, GPR68, AVPR1A, XKR3, NR1I3, ACOD1, PENK, CEBPE, ETV2, RGPD3, ASTL, CNOT11, METTL4,
TACR2, LRRD1, IMMP2L, PCDHA7, F11, DEFA5, FAM237A, SLC6A18, EOMES, HIC1, PRRX1, TLDC2, AKAP7, TSPYL4, ABHD16A, ZC3H11B, STPG3, CEACAM8, LPAR2, MVB12B, TLR4, CKM, KCNMB1, GNA15, SMR3B,
SNAP91, AIRE, GTPBP8, LST1, RPEL1, NPPA, CTXN3, DNAJC22, PRM2, OVCH1, BCL10, ASGR2, MACO1, WDR45, PTPRF, DMRTC1B, CFAP184, LRRK2, DEFB134, ARMCX5-GPRASP2, MAB21L1, GLUD2, PTGS1, CD274, GRAPL,
STAP1, VCX3B, CFAP157, CHRNA6, LHCGR, H1-6, TREML1, MBNL3, CD3D, GK3, SETSIP, ENTREP1, LYSMD1, BAIAP3, CTSS, GGT5, NOD2, CGB2, SLC7A4, MAP1LC3C, CST7, H3C13, ALOXE3, CXorf65, PSMA8,
TNR, BOLL, TMEM86B, SLC44A4, CCDC177, HUS1B, MS4A18, SAMD5, CIMIP7, LRRC61, HCRT, ODAPH, PRB1, SLC35G5, MMADHC, PDIA2, OR2B6, KCNF1, PRR15L, RCVRN, DRD5, LHX1, ZNF233, CCND3, CLDN34,
P2RY2, CLEC5A, POPDC2, NUMA1, C1orf105, RGS13, GABRD, FOXI2, NEU4, FPR1, GP1BB, CLEC12A, ATOH8, CDC20B, DNAJC7, ZNF132, C1orf87

Silenced gene: SLC2A3
